Organism: Rattus norvegicus
Source: PTMsigDB
Category: sites that change under a treatment, curated by PhosphoSitePlus

Proteins with sites that go up (3):
- Rps6kb1 (ribosomal protein S6 kinase B1): S447 up; T444 up; T412 up; PMID 12944322, 14985360, 15292249
- Mtor (mechanistic target of rapamycin kinase): S2448 up; PMID 12944322, 11884412, 15292249
- Eif4ebp1 (eukaryotic translation initiation factor 4E binding protein 1): T45 up; T36 up; S64 up; T69 up; PMID 12944322, 15292249, 10779345

Signature: AMINO ACIDS
